CPC004 A375 6H-emetine-10.0
Homo sapiens, Enrichr library LINCS L1000 Chem Pert

Set type: genes differentially expressed after treatment with a drug or compound
Resource: https://clue.io/

Up-regulated or higher (84):
- ABCA5 (ATP binding cassette subfamily A member 5)
- ADAMTS7 (ADAM metallopeptidase with thrombospondin type 1 motif 7)
- AIRIM (AFG2 interacting ribosome maturation factor)
- AKR1B1 (aldo-keto reductase family 1 member B)
- AMDHD2 (amidohydrolase domain containing 2)
- ARHGAP33 (Rho GTPase activating protein 33)
- ARHGAP35 (Rho GTPase activating protein 35)
- ARHGEF3 (Rho guanine nucleotide exchange factor 3)
- ARID5B (AT-rich interaction domain 5B)
- ATPAF2 (ATP synthase mitochondrial F1 complex assembly factor 2)
- ATXN10 (ataxin 10)
- ATXN2L (ataxin 2 like)
- AURKA (aurora kinase A)
- BAG4 (BAG cochaperone 4)
- BAIAP2 (BAR/IMD domain containing adaptor protein 2)
- BCLAF1 (BCL2 associated transcription factor 1)
- CARMIL1 (capping protein regulator and myosin 1 linker 1)
- CCL18 (C-C motif chemokine ligand 18)
- CCL25 (C-C motif chemokine ligand 25)
- CCND2 (cyclin D2)
- CCR9 (C-C motif chemokine receptor 9)
- CD44 (CD44 molecule (IN blood group))
- CENPF (centromere protein F)
- CEP104 (centrosomal protein 104)
- CGREF1 (cell growth regulator with EF-hand domain 1)
- CHD8 (chromodomain helicase DNA binding protein 8)
- DENR (density regulated re-initiation and release factor)
- DGKA (diacylglycerol kinase alpha)
- DKK3 (dickkopf Wnt signaling pathway inhibitor 3)
- DNAAF2 (dynein axonemal assembly factor 2)
- DPT (dermatopontin)
- DTNA (dystrobrevin alpha)
- DYRK2 (dual specificity tyrosine phosphorylation regulated kinase 2)
- EAPP (E2F associated phosphoprotein)
- ECH1 (enoyl-CoA hydratase 1)
- EHD2 (EH domain containing 2)
- EI24 (EI24 autophagy associated transmembrane protein)
- EIF1AX (eukaryotic translation initiation factor 1A X-linked)
- EN1 (engrailed homeobox 1)
- EVL (Enah/Vasp-like)
- FAM149B1 (family with sequence similarity 149 member B1)
- FAM153A (family with sequence similarity 153 member A)
- FAM174C (family with sequence similarity 174 member C)
- FBXO9 (F-box protein 9)
- FGF6 (fibroblast growth factor 6)
- FRY (FRY microtubule binding protein)
- GALNS (galactosamine (N-acetyl)-6-sulfatase)
- GALNT3 (polypeptide N-acetylgalactosaminyltransferase 3)
- GARRE1 (granule associated Rac and RHOG effector 1)
- GNA15 (G protein subunit alpha 15)
- GPR107 (G protein-coupled receptor 107)
- H2BC4 (H2B clustered histone 4)
- HAVCR1 (hepatitis A virus cellular receptor 1)
- HDAC6 (histone deacetylase 6)
- HLF (HLF transcription factor, PAR bZIP family member)
- HNF4G (hepatocyte nuclear factor 4 gamma)
- HNRNPAB (heterogeneous nuclear ribonucleoprotein A/B)
- HOMER2 (homer scaffold protein 2)
- IL13RA1 (interleukin 13 receptor subunit alpha 1)
- INKA2 (inka box actin regulator 2)
- IPO13 (importin 13)
- KCNK10 (potassium two pore domain channel subfamily K member 10)
- KIF5C (kinesin family member 5C)
- KRT84 (keratin 84)
- NABP1 (nucleic acid binding protein 1)
- NALF1 (NALCN channel auxiliary factor 1)
- NPRL3 (NPR3 like, GATOR1 complex subunit)
- ODR4 (odr-4 GPCR localization factor homolog)
- OTUB1 (OTU deubiquitinase, ubiquitin aldehyde binding 1)
- PAGR1 (PAXIP1 associated glutamate rich protein 1)
- PKP3 (plakophilin 3)
- PPP1CA (protein phosphatase 1 catalytic subunit alpha)
- PWP1 (PWP1 homolog, endonuclein)
- RAB3GAP2 (RAB3 GTPase activating non-catalytic protein subunit 2)
- RAD50 (RAD50 double strand break repair protein)
- RBKS (ribokinase)
- REG1CP (regenerating family member 1 gamma, pseudogene)
- RHOV (ras homolog family member V)
- SRSF11 (serine and arginine rich splicing factor 11)
- SZRD1 (SUZ RNA binding domain containing 1)
- TAF1A (TATA-box binding protein associated factor, RNA polymerase I subunit A)
- UTP14A (UTP14A small subunit processome component)
- WWC2 (WW and C2 domain containing 2)
- XBP1 (X-box binding protein 1)

Down-regulated or lower (80):
ABHD6, ABI2, ACAA1, ACSL5, ADD3, ADO, AFF1, AGPAT2, ALDH6A1, ALDH9A1, ALDOA, ATF7IP, ATP5MG, ATP5PF, ATP6V0A1, BCR, BIRC3, CASK, CENPC, CEP135, CFAP68, CFLAR, CHMP1B, CLEC1B, COL18A1,
COMT, COPB2, CPD, CREB1, CRELD1, CRK, CSF2RA, CTSD, CUL4B, DBR1, DDX19A, DNAJB1, DNAJC7, DPY19L2P2, EGFR, EML3, ERG, FAM120A, FERMT2, FH, GFI1B, GTF3A, GZMK, H2BC8, HFE,
HLA-DMA, HOXD10, HSPH1, IGHM, IL17RC, INVS, KNOP1, LINC00574, LINC01565, MACF1, MELK, NALF2, NTRK2, OXCT1, PDLIM1, PLEKHM1, PTGES, PTK2, PTPN21, PUF60, PWP1, RNF34, RPL39L, RUVBL1, TEDC2,
TIMM22, TMEM258, VCAN, WDTC1, ZNF586
